LY-2584702 (tosylate salt)_SW 900
Homo sapiens, Harmonizome dataset Tahoe Therapeutics Tahoe 100M Perturbation Atlas

LY-2584702 (tosylate salt) perturbation in SW 900 cell line (Tahoe Therapeutics)

Set type: drug perturbation
Association: gene-drug perturbation associations by differential expression of gene following drug perturbation
Measurement: gene expression by RNA-seq

Increased expression (100):
NRG1, FN1, HMGA2, CYP1B1, ASPH, STC2, ZSWIM6, LIMCH1, EXT1, TRIO, RAI14, HSP90AA1, EFNA5, GRB10, SLC5A3, HERC4, LOC102724023, ATP2B1, PLOD2, MRPS6, GBE1, DSTN, GLIS3, TFPI2, HIPK2,
KCNMA1, ZFP36L1, AEBP2, TMSB4X, CDH11, PLIN2, HSP90B1, RASAL2, ERRFI1, IGFBP3, GPC6, PLCB1, PALLD, MYOF, HILPDA, FNDC3B, RABGEF1, LMNA, CADM1, CAMK1D, NDRG1, S100A10, SLC25A37, MBNL1, DCBLD2,
AKAP12, LOXL2, ESYT2, FTL, TIPARP, SOX4, KCNQ5, ITGA1, HIVEP2, NR3C1, GPATCH2L, P4HA1, VCL, PITPNC1, ARIH1, TMEM156, INTS6, AHRR, DUSP6, ATP1B1, PHLDA1, SEMA4A, B2M, ARHGAP35, SLC35F3,
SYT1, OXR1, ACTG1, SH3KBP1, RND3, AGPAT4, NTN4, MAPKAPK2, NXN, SFTPA2, PRKCA, DNAH5, CD55, TTC3, PDLIM5, AKAP9, SOX5, SLC38A2, ASH1L, TSHZ2, TANC2, CLIP2, ABL2, FAT1, SFRP1

Decreased expression (100):
NAMPT, HIF1A, MT2A, PTGS2, HSPA5, CENPF, RPS27A, PTMA, ARL6IP1, OGA, RPL37A, TMSB10, ASPM, RPL23, RPS12, EEF2, MKI67, RPL26, VIM, PCBP2, POLR2A, AHR, TOP2A, NPM1, CD44,
TXNRD1, HSP90AB1, NEK7, PELO, SMOX, RPS29, MAP4K4, HNRNPH1, UBC, ZNF292, ANLN, CANX, RAD21, TFG, GPCPD1, RNF145, MIS18BP1, SPAG9, TM9SF3, TNFRSF10B, EIF3A, TAX1BP1, HNRNPA2B1, LCORL, ETNK1,
RHEB, WDR45B, RPS21, B4GALT5, HMGB3, CKAP2, PNISR, MAP3K2, RPS8, SUPT5H, CTNND1, NUP58, UQCRB, MARCHF6, STAT1, RBM39, SPRED2, SUCO, RPLP2, ETV6, RPL36, TAF1D, HDLBP, ECT2, PTPN12,
RPS24, DIAPH3, RPS19, VMP1, SCLT1, POU2F1, RPS6, SLC25A36, TPX2, PSMD14, CXCL8, CENPE, UBR5, SMC4, COG5, RPS3, SEPTIN7, RAB8B, RPS23, WDR26, YTHDF3, ADAM17, RPS25, RRM2, RBM25
